# Polyphen mutationtaster deleterious damaging sift, PMC4485409 (Table2)

Organism: Homo sapiens
Source: Enrichr library Table Mining of CRISPR Studies
Set type: hits from tables of published CRISPR screens

Genes (10):
GPR162, TAS2R42, SLC15A5, LAG3, BORCS5, SLCO1B3, RBP5, CLEC4E, TAS2R19, CDKN1B

Study: PMC4485409
